K562 COSTUNOLIDE 10NM 24H
Homo sapiens, Enrichr library Sciplex Drug Perturbation Signatures 2025

Set type: genes differentially expressed after treatment with a drug or compound
Resource: https://jaspar.elixir.no/

Up-regulated or higher (498):
IPO7 SMAD3 IFNAR1 RBMX ZC3HAV1 ACD TWSG1 EIF4B PABPC1 NCOA1 CLSPN GLG1 DSN1 PITX1 HSPG2 NUP62 PRELID1 RERE MAN1A1 MEF2C H2BC11 FBXO31 KDM4C RNF24 GDF15
POTEF FBH1 RPS29 HNRNPA1 EIF3I CWC22 MTHFR AK1 FAM117A TASOR HERC4 TMEM41A MYO9B ARFGEF2 PIP4K2A ELAPOR2 RRM1 GSTP1 OGFOD1 CHID1 DEK MIDEAS AAK1 IRF2BP2 PPP2R5A
SCAF11 TIMM13 CTNNB1 LBR ZNF106 GLRX5 UBE2K STOM PGRMC1 HUWE1 TAX1BP1 GCN1 PPP1R12B PRDX5 KHDC4 COX8A ITGAV SLC38A1 CD164 GMEB1 DNAJC1 GOLM2 TSG101 POLA1 RPS8
CDC42BPB NUDC COL1A2 SETD3 FUS MAP4K3 ZBTB7A BCL6 CD63 RPS17 RNF115 NUCKS1 SLC1A5 F2RL3 CHD1 FANCB NAV1 SET ISG20L2 ROCK2 DHCR24 IPO9 PPP2R5C PRPF8 NPEPPS
KIF21A VPS13B POLK LRIG2 RPLP1 VWDE COX7A2 DBF4 TRANK1 PAK1IP1 FXYD5 STAU2 TMEM164 ILRUN TLE5 PLRG1 PTPRC EDF1 PLIN2 HSF1 LRRC59 TRAF3 EIF3H PRKCSH SSBP2
CD44 UBR4 SERBP1 DHX30 STIM1 VAPA INO80D PRPF40A FTH1 DLK1 HBG1 ZC3H18 CCNI ATRX ADCY8 KDM4B MYO1D P4HB SNRPD3 PRRC2C TOMM6 WWP1 KAT6A TPM3 MBNL1
EZH2 PHF19 BSG NSD3 ORC5 LRRFIP1 RPLP0 CANX EYA3 RCC1 XRRA1 AKAP9 ELF2 SQSTM1 COX5B PDIA5 TACC1 ZNRF1 MARCHF6 TGFBR3 DSCAM PPP1R9B INTS4 TMSB4X RPN1
EZR EIF4G3 DOCK11 TPX2 SLC27A4 DTL CACYBP HSPD1 CMBL ARPC2 TKT AFMID HIC2 FHIT CHD4 TMBIM6 UQCRQ DOCK2 XPO1 CALR RPS12 AP2S1 PDIA3 ZNHIT1 PA2G4
DHCR7 PLOD3 HNRNPUL1 LYZ GOLGA4 CLEC16A ATP11B RAP1A DNAJC8 KIAA0232 MAP2K1 RPL5 LIN9 DCAF7 RUNX1 MOCOS ELP4 PTGER3 IFNGR1 SMC4 HACD3 CREB3L1 EPN1 JMJD1C RPS15
TUBB RPS18 TLN1 CIZ1 PRKAR2A RIOK3 LAPTM5 ARHGAP15 PBX2 CYRIB GSE1 KTN1 CTSB G3BP1 TNPO1 HP1BP3 HIPK2 PKN2 PLOD1 SEC62 DDOST RPL36 EHBP1 ZNF100 DTNBP1
CLPTM1 SLC7A1 SNRPC MUSK PRDX2 STX18 ASXL1 VPS13C TIAM2 MAPKAPK3 FAM120B TRIM33 SERP1 ADAMTSL4 CDC37 NMU TTC33 GRAMD4 TXNIP SMC5 COA1 SUFU USP25 PPM1H ABCB8
BAIAP2L1 RSL1D1 YBX1 RPS2 ATF6 MPG AGPAT5 CNTRL BAZ1B ITPR1 GMPS MAZ GPC5 RPS3 RPL19 ENO1 CARM1 SNX3 KAT6B KIDINS220 RPL18A SMIM44 SERTAD2 F8 SLC38A10
MKLN1 KRT10 RPS5 MED13L RPL32 SMARCC1 MRPS35 TBC1D14 MDK CDK6 PTPN1 ACTG1 VPS72 NUMB ZYG11B TRIM28 COX6A1 HMGB2 ROBO2 RBBP6 STARD7 EXOSC5 PLEKHA2 XPO6 NSRP1
TENM1 MOV10 EEF2 NFIA QKI IGF2BP3 TFAM RPS24 SIK3 MTDH PLD3 CARNMT1 TPT1 CTNNA1 PIGN RYBP NAP1L1 EIF4EBP2 SRGN PPIG DNAJC21 LNPEP SQLE ANXA7 HMGA1
ANKRD17 RAP1B RPL4 TGFB1 ARTN SLC35B4 CDC27 ATXN7L3 SBNO1 CENPP CDC25A SSX2IP CRPPA DNAH14 PSMA1 TNIK ASPH MLXIP ZNF609 JARID2 SEC31A RABEP2 CORO1C DIAPH1 BICD1
POLR1B PRDM4 SPTBN1 CALU ZNF562 KCNQ5 HPRT1 ARHGAP6 VTI1A ATP5PB ZC3H13 HNRNPC RNF145 RPL13A TPR PPM1E DARS1 FTL PITRM1 CEP83 ATP2B1 MINK1 BAG2 SEPTIN6 ATP5F1B
RSBN1L PRKDC TAL1 ABHD2 RHOG FAM78A SCFD2 HSP90AB1 UBA6 MPRIP RAB3GAP1 NRIP1 CCT6A SPTA1 TPI1 YARS1 AIG1 OSBPL8 FOXJ3 RPS6 TMOD3 LTBR SNRPA KAZN RPL7
USP40 CNOT4 CLCN5 PTPN4 TENT4A GNS LPIN2 SLC19A1 FBXO11 SIPA1L1 WWOX HBG2 STXBP5 ILF2 ARHGAP24 FKBP14 SEC11A RPL37A TRIT1 ATP5MC3 LSM4 ERV3-1 LDHA MYH10 EVI5
VIM SEPTIN11 FAM149B1 TTBK2 RPS27 NSMAF ARHGAP21 HNRNPF KIAA1958 ANAPC5 GPATCH4 CEP350 RPL30 PDZD8 RANBP1 NUDT3 YWHAG COPG2 LOC112694756 PDIA6 PHF10 PRKCB STT3B DSTN CNKSR3
PDLIM5 OCIAD1 PPP2CB MKI67 RALA PHB2 IGF2R MCM6 STIM2 SLC39A10 GALNT5 VDAC2 GDE1 SLC25A12 MAGOHB DDX50 CDC42BPA SPIDR SORT1 CTBP2 HSP90AA1 PAFAH2 AFF4

Down-regulated or lower (499):
AAGAB, AARS1, ABCB10, ABL1, ABL2, ACSL3, ACSL4, ACTR6, ADAMTS3, ADD3, ADGRE2, ADGRV1, ADSS2, AFDN, AGFG1, AGL, AHCTF1, ALDH1A2, ANAPC16, ANKIB1, ANKRD11, AP1G1, AP3B1, APTX, ARHGAP11B,
ARID1B, ARID2, ARID4B, ARIH1, ARL5A, ARL8B, ASH2L, ATAD2, ATAD5, ATF5, ATG10, ATG4B, ATOSA, ATXN10, B3GALNT2, BCAT1, BCOR, BID, BLM, BLVRB, BNIP3L, BRAF, BRWD1, BZW2, CALN1,
CAMKMT, CAMTA1, CAPZA2, CAPZB, CARS1, CCDC12, CCDC57, CCDC6, CCDC91, CCNY, CCT3, CDC42SE2, CDCA2, CDH12, CDK12, CENPC, CEP85, CEP85L, CFAP161, CHD9, CKAP5, CLASP2, CLOCK, CMSS1, CNOT1,
CNOT10, COP1, CPED1, CR1L, CREBBP, CRY1, CSNK1A1, CSTPP1, CTDSPL2, CUL5, CYFIP1, DCAF6, DCHS2, DDHD1, DDX6, DEAF1, DENND1A, DHDDS, DHRS7B, DHX15, DIP2B, DLG1, DLGAP5, DMGDH, DMTF1,
DNAAF9, DNAH8, DNAJC11, DNM2, DOCK9, ECPAS, EFTUD2, EGLN1, ELOF1, ELOVL6, EMC3, EML4, EP300, EPB41, EPRS1, ESRRB, ESYT1, ESYT2, ETNK1, EXOC4, EXOC6B, FAM171A1, FAM193A, FAM222B, FANCD2,
FANCI, FASTKD1, FBXL13, FBXO28, FBXW11, FBXW7, FGF13, FKBP5, FLT1, FNDC3A, FOXK1, FOXK2, FOXN2, FUT8, FXR1, G3BP2, GAB2, GART, GATAD2B, GDA, GFPT1, GGA2, GGT7, GLCCI1, GLUL,
GMPR, GNAQ, GNB1, GNGT1, GNPAT, GNPDA1, GOLPH3, GORASP2, GPATCH8, GPBP1L1, GPCPD1, GRB10, GSK3B, GTF2F2, GTF2IRD1, GULP1, H3C4, HAX1, HBE1, HDAC8, HELZ, HERC2, HNRNPA3, HNRNPU, HOMER1,
HPCAL1, HS2ST1, IARS1, IGF1R, IKZF1, IMMT, INTS6, IP6K1, IPMK, ITCH, JAK1, JUP, KDM2A, KDM5A, KIF14, KIF18B, KLHL22, KMT2E, KPNB1, KRT8, KSR1, LARP1, LARS1, LARS2, LCOR,
LCORL, LDAH, LIN28B, LMBR1, LMBR1L, LMLN, LMNB1, LONP1, LPCAT3, LRBA, LRRC41, LRRC4B, LSM14A, LTBP1, LYN, MACF1, MAML2, MAP4, MAP7, MAPK1, MAPK6, MARCHF3, MARK3, MBD5, MECP2,
MED14, METTL15, MFSD11, MGA, MIB1, MICAL3, MICU1, MINPP1, MOB1B, MPHOSPH10, MRTFA, MTCL2, MTHFD1L, MTMR9, MTOR, MVD, MYL6, MYO3B, N4BP2L2, NALF1, NAP1L4, NAPEPLD, NCAM2, NCOA4, NEBL,
NECTIN2, NFATC2IP, NFE2L2, NIPA1, NKTR, NLRP1, NOL10, NOL9, NOP58, NPRL3, NPTN, NR2C1, NR2C2, NSMCE2, NSUN2, NT5C2, NUFIP2, NUP153, NUP155, NUP54, NUP85, OGDH, OGT, OPA3, ORC3,
OS9, OSBP2, P2RX1, PACRGL, PAN3, PARD3, PARK7, PARPBP, PCDH9, PCMT1, PCMTD1, PCNX4, PCSK6, PCSK7, PDCD6IP, PDE4A, PDE4D, PDSS1, PDSS2, PHC3, PHF12, PHF14, PHTF1, PIAS1, PIAS2,
PIBF1, PICALM, PIK3CA, PIKFYVE, PITPNA, PKM, PLCB1, PPA1, PPARGC1B, PPFIA1, PPM1B, PPM1F, PPP2R2D, PPP2R5E, PPP3CA, PPP6C, PPP6R2, PRAME, PRDX1, PRELID2, PRKAA1, PRKCA, PRKRIP1, PROS1, PSMD11,
PSMD14, PSME4, PTK2, PTPN12, PUM1, R3HDM2, RAB10, RAB11A, RAB11FIP1, RAB1A, RAB7A, RAD9A, RALGDS, RB1, RBM39, RBM5, RBM6, RC3H1, RELN, REV3L, RFWD3, RFX3, RFX7, RHEB, RICTOR,
RILPL1, RIPOR3, RMND5B, RNF149, RNF157, RNF168, RNF217, RNGTT, RORA, RPL15, RPL27A, RPRD2, RPS19, RRAS2, RREB1, RRP1B, RTF1, RTN4, SAMD4A, SBNO2, SCAF4, SCAI, SCAND3, SCN9A, SEH1L,
SENP5, SENP6, SEPTIN9, SERF2, SERINC5, SETD2, SFXN1, SFXN5, SGMS1, SH2B3, SHLD2, SIKE1, SIL1, SKAP2, SKIC3, SLC20A2, SLC25A13, SLC25A2, SLC25A21, SLC25A37, SLC37A3, SLC44A5, SLC6A6, SLC7A11, SLC7A6,
SLC9A1, SLF2, SMARCA4, SMG1, SMYD3, SNAP29, SND1, SOS1, SP3, SRBD1, SREBF2, SRPK2, SRSF4, SSBP3, SSR4, ST3GAL3, ST6GAL1, STK38, STRN3, STXBP4, SZRD1, TACC3, TAF2, TANGO2, TANK,
TAOK1, TBCD, TBL1X, TBL1XR1, TERF2, TFCP2, TFRC, THRAP3, TIMM17A, TLK1, TMC6, TMED5, TMEM108, TMEM168, TMEM230, TMTC3, TNFAIP8, TNKS, TNNT1, TNPO2, TNRC6A, TP53, TRPM7, TRPS1, TSLIG1,
TTC7B, TTLL10, TUBA1B, TYW1, UBA2, UBE2B, UBE2D2, UBE2G1, UBE2L3, UBE3A, UBE3D, UBE4B, UBP1, UBR3, UBXN7, UCHL5, UNKL, UQCRH, USP32, UTP14A, VCL, VIRMA, VMP1, VOPP1, WASL,
WDFY1, WDR20, WDR44, WWC2, XPNPEP3, XPOT, XYLB, YLPM1, ZBTB11, ZBTB20, ZBTB38, ZBTB43, ZCCHC8, ZDHHC14, ZDHHC17, ZEB2, ZFAND3, ZFC3H1, ZFPM2, ZFR, ZNF148, ZNF207, ZNF326, ZYG11A
